Set: Bestatin_SNU-1
Species: Homo sapiens
Database: Harmonizome dataset Tahoe Therapeutics Tahoe 100M Perturbation Atlas
Description: Bestatin perturbation in SNU-1 cell line (Tahoe Therapeutics)
Set type: drug perturbation
Association: gene-drug perturbation associations by differential expression of gene following drug perturbation
Measurement: gene expression by RNA-seq

Increased expression (100):
FLNB SCD TMSB4X ITGB1 EZR LDHA ERO1A NAMPT TXNRD1 ADAM10 PKM PYGB NFAT5 DSCAM RTN4 ZNF292 NUP58 ZNF217 PRELID2 HSPA8 SQSTM1 CD55 EEF1A1 RPS2 AHNAK
GAPDH PPP2R2A NCKAP1 TXNIP RPS4X KDM3A APP HSP90AB1 MXI1 RACK1 SMYD3 MATR3 PLK2 CDC73 CAMTA1 ZNF608 RBM39 DUSP4 ROCK1 PDE4D SERINC1 SPAG9 CTNNB1 NACA PRRC2C
ACTR3 CLTC UBQLN1 EEF2 ARRDC3 PLPP3 NPM1 TBC1D5 NBAS TOP2B GARS1 SERPINB1 PRPF38B NCEH1 COG5 DYNC1H1 CCNL1 CALU YWHAG PAPOLA SHC1 ANKRD12 ELP2 YAP1 FXR1
BTAF1 WAC OSBPL9 ANKRD10 MORF4L2 EIF1 SNX9 HUWE1 RPL23 CRY1 GSK3B ECT2 RBM33 SPTAN1 KLF6 RYBP EWSR1 PPP2R5E DAPK3 LUC7L2 NCOR1 ATP9B YEATS2 PGK1 TAX1BP1

Decreased expression (100):
- PDE4B (phosphodiesterase 4B)
- RBMS3 (RNA binding motif single stranded interacting protein 3)
- B3GALT1 (beta-1,3-galactosyltransferase 1)
- FOXP1 (forkhead box P1)
- CPED1 (cadherin like and PC-esterase domain containing 1)
- PTMA (prothymosin alpha)
- HDAC9 (histone deacetylase 9)
- INPP4B (inositol polyphosphate-4-phosphatase type II B)
- BMP10 (bone morphogenetic protein 10)
- MTHFD1L (methylenetetrahydrofolate dehydrogenase (NADP+ dependent) 1 like)
- DLG1 (discs large MAGUK scaffold protein 1)
- NBEA (neurobeachin)
- SSBP2 (single stranded DNA binding protein 2)
- NFIA (nuclear factor I A)
- VCL (vinculin)
- EFNA5 (ephrin A5)
- NAV2 (neuron navigator 2)
- EVI5 (ecotropic viral integration site 5)
- CENPF (centromere protein F)
- CAMKMT (calmodulin-lysine N-methyltransferase)
- HSP90B1 (heat shock protein 90 beta family member 1)
- SOX6 (SRY-box transcription factor 6)
- ENO2 (enolase 2)
- HSP90AA1 (heat shock protein 90 alpha family class A member 1)
- MKI67 (marker of proliferation Ki-67)
- CUX1 (cut like homeobox 1)
- TOP2A (DNA topoisomerase II alpha)
- DIAPH3 (diaphanous related formin 3)
- SMC4 (structural maintenance of chromosomes 4)
- ENOX1 (ecto-NOX disulfide-thiol exchanger 1)
- DPYD (dihydropyrimidine dehydrogenase)
- PDE7B (phosphodiesterase 7B)
- SLC1A3 (solute carrier family 1 member 3)
- TCF7L2 (transcription factor 7 like 2)
- ZCCHC7 (zinc finger CCHC-type containing 7)
- EPS8 (EGFR pathway substrate 8, signaling adaptor)
- CITED2 (Cbp/p300 interacting transactivator with ED-rich tail 2)
- TTC28 (tetratricopeptide repeat domain 28)
- SEMA3A (semaphorin 3A)
- LPP (LIM domain containing preferred translocation partner in lipoma)
- ASH1L (ASH1 like histone lysine methyltransferase)
- NPAS2 (neuronal PAS domain protein 2)
- ZMYND8 (zinc finger MYND-type containing 8)
- N4BP2L2 (NEDD4 binding protein 2 like 2)
- GLI3 (GLI family zinc finger 3)
- CYB5B (cytochrome b5 type B)
- ANKRD11 (ankyrin repeat domain 11)
- BMP2K (BMP2 inducible kinase)
- CRPPA (CDP-L-ribitol pyrophosphorylase A)
- PFN1 (profilin 1)
- ASPM (assembly factor for spindle microtubules)
- RFC3 (replication factor C subunit 3)
- CACNB4 (calcium voltage-gated channel auxiliary subunit beta 4)
- PKP4 (plakophilin 4)
- RPS6 (ribosomal protein S6)
- RPL35A (ribosomal protein L35a)
- NEBL (nebulette)
- IARS1 (isoleucyl-tRNA synthetase 1)
- FNDC3B (fibronectin type III domain containing 3B)
- TJP1 (tight junction protein 1)
- POTEF (POTE ankyrin domain family member F)
- HJURP (Holliday junction recognition protein)
- ATXN2 (ataxin 2)
- ANKRD17 (ankyrin repeat domain 17)
- ZNF609 (zinc finger protein 609)
- NUCKS1 (nuclear casein kinase and cyclin dependent kinase substrate 1)
- AFG2A (AAA ATPase AFG2A)
- HIBCH (3-hydroxyisobutyryl-CoA hydrolase)
- SCLT1 (sodium channel and clathrin linker 1)
- GPATCH8 (G-patch domain containing 8)
- GPHN (gephyrin)
- MLIP (muscular LMNA interacting protein)
- WSB1 (WD repeat and SOCS box containing 1)
- HSPB1 (heat shock protein family B (small) member 1)
- MBNL1 (muscleblind like splicing regulator 1)
- KPNB1 (karyopherin subunit beta 1)
- TSC22D1 (TSC22 domain family member 1)
- P4HB (prolyl 4-hydroxylase subunit beta)
- CLIP1 (CAP-Gly domain containing linker protein 1)
- PDE10A (phosphodiesterase 10A)
- GFPT1 (glutamine--fructose-6-phosphate transaminase 1)
- ALDH1A2 (aldehyde dehydrogenase 1 family member A2)
- ONECUT2 (one cut homeobox 2)
- INTS6 (integrator complex subunit 6)
- CRIM1 (cysteine rich transmembrane BMP regulator 1)
- SLC7A1 (solute carrier family 7 member 1)
- DDX17 (DEAD-box helicase 17)
- DEK (DEK proto-oncogene)
- TPX2 (TPX2 microtubule nucleation factor)
- MSI2 (musashi RNA binding protein 2)
- PTPRG (protein tyrosine phosphatase receptor type G)
- SDK1 (sidekick cell adhesion molecule 1)
- CALM2 (calmodulin 2)
- BCL2 (BCL2 apoptosis regulator)
- UNC13A (unc-13 homolog A)
- LOC102724023 (glutamine amidotransferase class 1 domain containing 3B)
- GLS2 (glutaminase 2)
- PBX3 (PBX homeobox 3)
- SMC3 (structural maintenance of chromosomes 3)
- SLC5A3 (solute carrier family 5 member 3)
